Organism: Homo sapiens
Source: Enrichr library LINCS L1000 Chem Pert
Set type: genes differentially expressed after treatment with a drug or compound
Resource: https://clue.io/

Up-regulated or higher (65):
CREBL2, SZRD1, ZXDC, ITGAE, BLCAP, AMDHD2, ALG12, TAF1A, PNP, POLR2I, DDB2, RPS6KB1, ABHD6, TNFRSF4, ZXDB, DTL, EI24, GNL3L, ADAP2, AKR7A2, DUSP22, UBQLN2, PROS1, LHX1, DNAJB4,
ADH5, APOE, HTR3A, CCND2, ASCL1, IGF1R, PWP1, H2BC4, SH3BP5, RAD50, ACAA2, CA3, CAND1, ZNF821, CCDC177, KCNK7, ATP2B1, NR1H2, TALDO1, PIK3R3, NCR1, BCLAF1, TANC2, DYRK2, COPZ1,
CHAC1, ADAM17, ODR4, FAM163A, FSD1, TBC1D1, INTS9, ATRAID, PRKX, CRK, ASMTL, FOXC2, PLPBP, HAB1, ASB4

Down-regulated or lower (52):
- AAK1 (AP2 associated kinase 1)
- ACTB (actin beta)
- ADGRA2 (adhesion G protein-coupled receptor A2)
- ADGRE3 (adhesion G protein-coupled receptor E3)
- ALOX12 (arachidonate 12-lipoxygenase, 12S type)
- ANO10 (anoctamin 10)
- APPBP2 (amyloid beta precursor protein binding protein 2)
- ARL1 (ARF like GTPase 1)
- ASTN1 (astrotactin 1)
- ATP6V1A (ATPase H+ transporting V1 subunit A)
- ATP6V1D (ATPase H+ transporting V1 subunit D)
- BACH1 (BTB domain and CNC homolog 1)
- BCAR3 (BCAR3 adaptor protein, NSP family member)
- BCL6 (BCL6 transcription repressor)
- CAT (catalase)
- CCNK (cyclin K)
- CD24 (CD24 molecule)
- CENPN (centromere protein N)
- CES3 (carboxylesterase 3)
- CGREF1 (cell growth regulator with EF-hand domain 1)
- CLDN11 (claudin 11)
- CLTC (clathrin heavy chain)
- CNOT4 (CCR4-NOT transcription complex subunit 4)
- COMMD4 (COMM domain containing 4)
- COMT (catechol-O-methyltransferase)
- CRISP3 (cysteine rich secretory protein 3)
- CTRL (chymotrypsin like)
- DECR1 (2,4-dienoyl-CoA reductase 1)
- DEFB1 (defensin beta 1)
- DUSP3 (dual specificity phosphatase 3)
- EED (embryonic ectoderm development)
- ELP5 (elongator acetyltransferase complex subunit 5)
- EPX (eosinophil peroxidase)
- FLAD1 (flavin adenine dinucleotide synthetase 1)
- FOLH1 (folate hydrolase 1)
- FOXJ3 (forkhead box J3)
- FXYD3 (FXYD domain containing ion transport regulator 3)
- GNAS (GNAS complex locus)
- GPX1 (glutathione peroxidase 1)
- GPX7 (glutathione peroxidase 7)
- GUCY1A2 (guanylate cyclase 1 soluble subunit alpha 2)
- H2AC6 (H2A clustered histone 6)
- ICMT (isoprenylcysteine carboxyl methyltransferase)
- IFFO1 (intermediate filament family orphan 1)
- IKBKE (inhibitor of nuclear factor kappa B kinase subunit epsilon)
- KIF14 (kinesin family member 14)
- PIP4K2B (phosphatidylinositol-5-phosphate 4-kinase type 2 beta)
- RAB31 (RAB31, member RAS oncogene family)
- RPL39L (ribosomal protein L39 like)
- SATB1 (SATB homeobox 1)
- TMEM267 (transmembrane protein 267)
- USP7 (ubiquitin specific peptidase 7)

Gene list: CPC006 MCF7 24H-BRD-K54256913-10.0
